Organism: Homo sapiens
Source: Harmonizome dataset Tahoe Therapeutics Tahoe 100M Perturbation Atlas
Set type: drug perturbation
Association: gene-drug perturbation associations by differential expression of gene following drug perturbation
Measurement: gene expression by RNA-seq

Increased expression (100):
- GBE1 (1,4-alpha-glucan branching enzyme 1)
- ESYT2 (extended synaptotagmin 2)
- MCL1 (MCL1 apoptosis regulator, BCL2 family member)
- EFNA5 (ephrin A5)
- PTPN12 (protein tyrosine phosphatase non-receptor type 12)
- GPRC5A (G protein-coupled receptor class C group 5 member A)
- CRIM1 (cysteine rich transmembrane BMP regulator 1)
- LIMCH1 (LIM and calponin homology domains 1)
- ERO1A (endoplasmic reticulum oxidoreductase 1 alpha)
- PGK1 (phosphoglycerate kinase 1)
- AGFG1 (ArfGAP with FG repeats 1)
- KMT2E (lysine methyltransferase 2E (inactive))
- MGAT5 (alpha-1,6-mannosylglycoprotein 6-beta-N-acetylglucosaminyltransferase)
- SLC2A3 (solute carrier family 2 member 3)
- PYGL (glycogen phosphorylase L)
- PHLDA1 (pleckstrin homology like domain family A member 1)
- ATP13A3 (ATPase 13A3)
- PTEN (phosphatase and tensin homolog)
- HIVEP2 (HIVEP zinc finger 2)
- KDM6A (lysine demethylase 6A)
- MSN (moesin)
- NUP58 (nucleoporin 58)
- RNF145 (ring finger protein 145)
- EEF2 (eukaryotic translation elongation factor 2)
- PRELID2 (PRELI domain containing 2)
- NBAS (NBAS subunit of NRZ tethering complex)
- NGLY1 (N-glycanase 1)
- KMT2C (lysine methyltransferase 2C)
- ERRFI1 (ERBB receptor feedback inhibitor 1)
- NCKAP1 (NCK associated protein 1)
- TNFAIP3 (TNF alpha induced protein 3)
- FNDC3B (fibronectin type III domain containing 3B)
- COL4A6 (collagen type IV alpha 6 chain)
- PICALM (phosphatidylinositol binding clathrin assembly protein)
- PPFIBP1 (PPFIB scaffold protein 1)
- ADAM17 (ADAM metallopeptidase domain 17)
- AKT3 (AKT serine/threonine kinase 3)
- SOD2 (superoxide dismutase 2)
- DNER (delta/notch like EGF repeat containing)
- HIF1A (hypoxia inducible factor 1 subunit alpha)
- AVL9 (AVL9 cell migration associated)
- ARRDC3 (arrestin domain containing 3)
- EPB41L3 (erythrocyte membrane protein band 4.1 like 3)
- MTR (5-methyltetrahydrofolate-homocysteine methyltransferase)
- TNIP1 (TNFAIP3 interacting protein 1)
- HELZ (helicase with zinc finger)
- NCAM1 (neural cell adhesion molecule 1)
- FTH1 (ferritin heavy chain 1)
- ANXA5 (annexin A5)
- PDPK1 (3-phosphoinositide dependent protein kinase 1)
- EGLN1 (egl-9 family hypoxia inducible factor 1)
- IGF2BP3 (insulin like growth factor 2 mRNA binding protein 3)
- SDK1 (sidekick cell adhesion molecule 1)
- GRAMD1B (GRAM domain containing 1B)
- CAMTA1 (calmodulin binding transcription activator 1)
- CEP170 (centrosomal protein 170)
- PIAS2 (protein inhibitor of activated STAT 2)
- POTEF (POTE ankyrin domain family member F)
- DPY19L1 (dpy-19 like C-mannosyltransferase 1)
- SFPQ (splicing factor proline and glutamine rich)
- ZNF292 (zinc finger protein 292)
- TPM3 (tropomyosin 3)
- NBEAL1 (neurobeachin like 1)
- ANO6 (anoctamin 6)
- EEF1A1 (eukaryotic translation elongation factor 1 alpha 1)
- SP3 (Sp3 transcription factor)
- USP9X (ubiquitin specific peptidase 9 X-linked)
- GPC6 (glypican 6)
- PTK2 (protein tyrosine kinase 2)
- ECPAS (Ecm29 proteasome adaptor and scaffold)
- AHCTF1 (AT-hook containing transcription factor 1)
- MYCBP2 (MYC binding protein 2)
- TENT5A (terminal nucleotidyltransferase 5A)
- UBA6 (ubiquitin like modifier activating enzyme 6)
- PSME4 (proteasome activator subunit 4)
- ANKRD36 (ankyrin repeat domain 36)
- CLTC (clathrin heavy chain)
- ADAM9 (ADAM metallopeptidase domain 9)
- BTAF1 (B-TFIID TATA-box binding protein associated factor 1)
- ZMIZ1 (zinc finger MIZ-type containing 1)
- ANKRD28 (ankyrin repeat domain 28)
- DDX60 (DExD/H-box helicase 60)
- FAM219A (family with sequence similarity 219 member A)
- HERC4 (HECT and RLD domain containing E3 ubiquitin protein ligase 4)
- FLNB (filamin B)
- GSK3B (glycogen synthase kinase 3 beta)
- CHD1L (chromodomain helicase DNA binding protein 1 like)
- BNIP3L (BCL2 interacting protein 3 like)
- YEATS2 (YEATS domain containing 2)
- VMP1 (vacuole membrane protein 1)
- HOOK2 (hook microtubule tethering protein 2)
- SRPK2 (SRSF protein kinase 2)
- TPD52 (tumor protein D52)
- MFF (mitochondrial fission factor)
- FAT1 (FAT atypical cadherin 1)
- GPAT3 (glycerol-3-phosphate acyltransferase 3)
- ITPRID2 (ITPR interacting domain containing 2)
- ZNF638 (zinc finger protein 638)
- IBTK (inhibitor of Bruton tyrosine kinase)
- SKAP2 (src kinase associated phosphoprotein 2)

Decreased expression (100):
- HSP90B1 (heat shock protein 90 beta family member 1)
- CD55 (CD55 molecule (Cromer blood group))
- PDE4D (phosphodiesterase 4D)
- GAPDH (glyceraldehyde-3-phosphate dehydrogenase)
- CYP1B1 (cytochrome P450 family 1 subfamily B member 1)
- TMSB10 (thymosin beta 10)
- VIM (vimentin)
- RPS6 (ribosomal protein S6)
- TPT1 (tumor protein, translationally-controlled 1)
- SPOCK1 (SPARC (osteonectin), cwcv and kazal like domains proteoglycan 1)
- HSPA5 (heat shock protein family A (Hsp70) member 5)
- CDH11 (cadherin 11)
- SMYD3 (SET and MYND domain containing 3)
- RPLP1 (ribosomal protein lateral stalk subunit P1)
- PTMA (prothymosin alpha)
- PLCB1 (phospholipase C beta 1)
- GDA (guanine deaminase)
- FTL (ferritin light chain)
- COL5A2 (collagen type V alpha 2 chain)
- SLC7A11 (solute carrier family 7 member 11)
- RPS8 (ribosomal protein S8)
- PDE10A (phosphodiesterase 10A)
- RPL35A (ribosomal protein L35a)
- RPL12 (ribosomal protein L12)
- RPL26 (ribosomal protein L26)
- ASPH (aspartate beta-hydroxylase)
- RPL23 (ribosomal protein L23)
- RPS24 (ribosomal protein S24)
- DPP10 (dipeptidyl peptidase like 10)
- P3H2 (prolyl 3-hydroxylase 2)
- NALF1 (NALCN channel auxiliary factor 1)
- RPL19 (ribosomal protein L19)
- BASP1 (brain abundant membrane attached signal protein 1)
- PM20D1 (peptidase M20 domain containing 1)
- VCL (vinculin)
- RPL31 (ribosomal protein L31)
- RPS19 (ribosomal protein S19)
- KYNU (kynureninase)
- RPL37A (ribosomal protein L37a)
- EIF1 (eukaryotic translation initiation factor 1)
- SH3KBP1 (SH3 domain containing kinase binding protein 1)
- S100A6 (S100 calcium binding protein A6)
- ABL2 (ABL proto-oncogene 2, non-receptor tyrosine kinase)
- PITPNC1 (phosphatidylinositol transfer protein cytoplasmic 1)
- RPL34 (ribosomal protein L34)
- RPS12 (ribosomal protein S12)
- CANX (calnexin)
- SLC38A2 (solute carrier family 38 member 2)
- RPL7A (ribosomal protein L7a)
- CDH13 (cadherin 13)
- AGTPBP1 (ATP/GTP binding carboxypeptidase 1)
- PRKN (parkin RBR E3 ubiquitin protein ligase)
- GNAS (GNAS complex locus)
- SLC7A2 (solute carrier family 7 member 2)
- TFPI2 (tissue factor pathway inhibitor 2)
- RPL36A (ribosomal protein L36a)
- HSPD1 (heat shock protein family D (Hsp60) member 1)
- ATP2B1 (ATPase plasma membrane Ca2+ transporting 1)
- RPLP0 (ribosomal protein lateral stalk subunit P0)
- PLEKHA5 (pleckstrin homology domain containing A5)
- RPS3 (ribosomal protein S3)
- RPS27A (ribosomal protein S27a)
- RPL9 (ribosomal protein L9)
- RPLP2 (ribosomal protein lateral stalk subunit P2)
- ACTG1 (actin gamma 1)
- RPS29 (ribosomal protein S29)
- RPL11 (ribosomal protein L11)
- RPS25 (ribosomal protein S25)
- S100A10 (S100 calcium binding protein A10)
- NCOA7 (nuclear receptor coactivator 7)
- RPS14 (ribosomal protein S14)
- RPL36 (ribosomal protein L36)
- RASSF8 (Ras association domain family member 8)
- EXT1 (exostosin glycosyltransferase 1)
- PDE3A (phosphodiesterase 3A)
- NAP1L1 (nucleosome assembly protein 1 like 1)
- DST (dystonin)
- PSD3 (pleckstrin and Sec7 domain containing 3)
- NT5C2 (5'-nucleotidase, cytosolic II)
- ANTXR1 (ANTXR cell adhesion molecule 1)
- RPS16 (ribosomal protein S16)
- MT2A (metallothionein 2A)
- NUCKS1 (nuclear casein kinase and cyclin dependent kinase substrate 1)
- MORF4L2 (mortality factor 4 like 2)
- RPS27 (ribosomal protein S27)
- RPL37 (ribosomal protein L37)
- COL8A1 (collagen type VIII alpha 1 chain)
- RPS23 (ribosomal protein S23)
- SQSTM1 (sequestosome 1)
- SERPINE2 (serpin family E member 2)
- RPL38 (ribosomal protein L38)
- PABPC1 (poly(A) binding protein cytoplasmic 1)
- RPL35 (ribosomal protein L35)
- SOX4 (SRY-box transcription factor 4)
- RPS21 (ribosomal protein S21)
- INHBA (inhibin subunit beta A)
- RTN1 (reticulon 1)
- MDM2 (MDM2 proto-oncogene)
- HLA-B (major histocompatibility complex, class I, B)
- EIF4A1 (eukaryotic translation initiation factor 4A1)

Gene list: Voriconazole_NCI-H460
Voriconazole perturbation in NCI-H460 cell line (Tahoe Therapeutics)
